Organism: Mus musculus
Source: Enrichr library RNAseq Automatic GEO Signatures Mouse
Set type: genes differentially expressed between conditions of a GEO RNA-seq study

Up-regulated or higher (250):
Hipk2 Yes1 Nucb2 Fzd2 Itgb5 Fabp5 Shisa4 Mras AC149090.1 Pmp2 Tmem229b Ltbp3 Lpcat2 Sema3a Sema3d Mmp14 Kcnab1 Cald1 Cd200 Katnal1 Armcx2 Rcn3 Fgfrl1 Trib2 Tspan6
Mdfi Ppic Cyp1a1 Zfp239 Kalrn Fnbp1l Fcrlb Unc13b Marcks Kif5c Cyp21a1 Fam171a1 Creb3l2 Src Fam3c Olfml2b Pdia4 Ephb4 Kcnmb4 Wnt7b DUSP13 Cacna2d1 Vash1 Dbn1 Tead2
Rb1cc1 Limk2 Ddah2 Lox Lhx4 Lbh Golim4 Efna3 Tmsb10 Hk1 Mmp16 Hmcn1 Fam171a2 Phex Abat Col11a1 Pramel13 Lsp1 Atl2 Shisa6 Nkain3 Kirrel3 Htra1 Ncam1 Ptprq
Irgm1 Synpo Ncf2 Prmt2ip Pigs Ncf2-rs 9930111J21Rik2 Pxdn Dusp6 Nuak1 Pim1 Myo1g Aplp1 Ptgfrn Erv3 Dkk2 Gna14 Acsbg1 Cdk14 Rabgef1 Chmp4c Rps6ka5 Tmem132a Dcbld2 Hsp90b1
Hck Itpk1 Creld2 Kif26b Bpgm Plagl1 Serpinb6b Dpp6 Hspg2 Thbs1 Plcl1 Septin5 Vangl2 Paqr8 Prex2 Gdf11 Cpped1 Ms4a6d Zfp708 Arrdc3 Sh3pxd2a Edem3 Mex3b Cd6 Piezo2
Hs6st2 Tenm3 Ext1 Klk8 Mpzl1 Ttyh3 Mxra7 Tcf7 Tns1 Syt11 Hs6st1 Osbp Tsc22d2 Mgat5 Armcx6 P3h3 Ahi1 9330132A10Rik Col5a2 Ephb3 GM11027 Prdx4 Hoxc9 Kif3c Mfap4
Plcg2 Dipk1a Adamts10 Cd93 Slco3a1 Fkbp9 Ttc13 Fam53b Igf1 Lrrc75b Slit3 Col4a3 Spsb4 Plekhg2 P3h1 Lama1 Cd276 Alcam Ptprb Lmo4 Ganc Col1a1 Nedd9 Ssbp2 Ccdc85a
Abcc4 Bmp6 Stk38l Vash2 Ncs1 Sytl2 Sgpp2 Ddit4 Insyn1 Itgb1 Serf1 Samd14 Nudt4 Fblim1 Ldlrad4 Zdhhc2 Dennd5b Dpysl3 Fstl1 Col4a4 Nupr1 Rap2a Ptprs Clip3 Angptl4
P2ry6 Serpinf1 Clcn5 Tes Sulf2 Zfp703 Sh3pxd2b Scube3 Nomo1 Mgll Bmp1 Mmp2 Fam234b Adgra3 Pcyt1b Marcksl1 Gpr161 Zfp354c Prmt2 Sbk1 Gm6166 Fabp4 Etl4 Ltbp1 Ttc28
Ctla2a Plod1 Gpc4 Flywch1 Sdc1 Lclat1 Wnt5a Adgrg1 Gab2 Gdf6 Ankrd44 Maged2 Spata13 Tmem131l Mex3a Pdrg1 Loxl1 Sema3c Ppp1r3d S1pr1 Ptprn Usp43 Gpsm1 Klrg2 Fbln5

Down-regulated or lower (250):
Vcam1, Gla, Il18bp, Gstp1, Renbp, Abcb1a, Uqcrq, Entpd5, Ugt1a7c, Plpp1, Npl, Psap, Got1, Aldh9a1, Pm20d2, Ndufs7, Naa20, Pcif1, Baiap2, Ppargc1a, Rab40b, Tap2, Sh3gl1, Npc2, Sdha,
Ugp2, Gpi1, Agap1, Vps13c, Tapbpl, Rnh1, Trib1, Pdxk, Gsdmd, S100a6, Dtnbp1, Poldip2, Rragc, Snrpg, Gbp10, Lima1, Lpl, Adh1, Tmem97, Snta1, H2-T23, Fdx1, Fbxo6, Gm10175, Sord,
Shb, Adk, Rpl21, Acsl5, Phospho1, Dusp5, Eef2kmt, Rcor3, Lgals8, Slpi, Ndufb9, Espn, Rassf5, Cept1, Tuba4a, Fah, Ccl7, C3, Atp5pb, Sh3tc1, Abhd11, Tmem71, Calml4, C1ra, Tacc1,
Sfxn1, Mindy2, Bri3, Nlrc3, Hid1, Cntnap1, C2cd2, Acadl, Agfg2, Psme1, Mtch2, Smtn, Atp5f1e, Aebp1, Ndrg3, Akr1c18, Zfp346, Dhrs7, Fjx1, Uqcrb, Shmt1, Disp2, Echs1, Gbp11, Cdr2l,
Dhrs9, Prdx3, Pikfyve, Cyb5a, Blnk, Ldhd, Krt18, Eya1, Zfand2b, Ccdc126, Bscl2, Vat1l, Idh3b, Cd55, Klf4, Crxos, Atp5pd, C1rb, Nt5dc1, Zfpm1, Ftl1, Foxn2, Slc16a9, Atp6v1h, Vegfd,
Gabpb2, Bsg, Ccl2, Slc3a2, Ppp1cc, Rab34, Atp5f1a, Raet1e, Thy1, Tmcc3, Slc25a39, Mia2, Adamtsl5, Sirpa, Ivd, Micos10, Adh7, Ndufs3, Fnip1, Eps8, Serpind1, Csgalnact2, Ndufb11, Tigar, Abcc5,
Klf2, LHFP, Pcca, Anapc1, Mertk, Clpx, Atp5mc1, Pcolce, Ndufb5, Jph1, Atp6v1b2, Gcnt1, Retsat, H60b, Oxct1, Ndrg1, Atf1, Depp1, Scd1, Arhgdib, Igf2bp2, Fuom, Enpp4, Akirin1, Atp2b1,
Rogdi, Psmb10, Sdhd, Cd63, Dennd2d, Plat, Abcb6, Degs1, Atp5f1c, Popdc1, Optn, Sod3, Dtx4, Psme2, Serpinb8, Upk1b, Ndufs6, Il6ra, Efnb1, Etfa, Hsd17b8, Comtd1, Cd53, Fnip2, P2rx3,
Pxk, Gm8186, Aco2, Atp1a1, Cyp2f2, Adi1, Ccr10, Ptpn3, Fam161a, Hacd2, Ak5, Casp4, Mtres1, Mospd2, Sdhc, Scarb1, Ahnak2, Tmem147, Rps27, Dcn, Uap1l1, Sema4a, Cox6a2, Lpcat3, Cox5b,
Mrs2, Rab27a, Mthfd1, Prkar2b, Ces2g, Oat, Creg1, Hk2, Mpeg1, Rhpn2, Ttc7, Cd47, Stx3, Sod2, Atp5po, Raet1d, Ifi27l2a, Rpl5, H2-T11-ps, Ilkap, Mapre2, Chchd10, Ppp2r5a, Fth1, Npnt

Set: Cox2 Ovulatory Wound Repair GSE121936 1
Study: GSE121936
